Gene set: CPC006 COV644 6H-BRD-K49371609-0.09
Species: Homo sapiens
Database: Enrichr library LINCS L1000 Chem Pert
Set type: genes differentially expressed after treatment with a drug or compound
Resource: https://clue.io/

Up-regulated or higher (90):
- ADAM17 (ADAM metallopeptidase domain 17)
- AGER (advanced glycosylation end-product specific receptor)
- AGRN (agrin)
- ANK1 (ankyrin 1)
- ARHGAP19 (Rho GTPase activating protein 19)
- ASMT (acetylserotonin O-methyltransferase)
- ASRGL1 (asparaginase and isoaspartyl peptidase 1)
- ATP5F1D (ATP synthase F1 subunit delta)
- ATP5MJ (ATP synthase membrane subunit j)
- ATXN2L (ataxin 2 like)
- BBLN (bublin coiled coil protein)
- BTN3A2 (butyrophilin subfamily 3 member A2)
- C1orf56 (chromosome 1 open reading frame 56)
- CALU (calumenin)
- CAPG (capping actin protein, gelsolin like)
- CAPN10 (calpain 10)
- CCND2 (cyclin D2)
- CD44 (CD44 molecule (IN blood group))
- CEP164 (centrosomal protein 164)
- CLOCK (clock circadian regulator)
- CLTA (clathrin light chain A)
- COL4A3 (collagen type IV alpha 3 chain)
- COPS7B (COP9 signalosome subunit 7B)
- COPS8 (COP9 signalosome subunit 8)
- COPZ1 (coat protein complex I subunit zeta 1)
- CRK (CRK proto-oncogene, adaptor protein)
- DTNA (dystrobrevin alpha)
- EHD3 (EH domain containing 3)
- ELSPBP1 (epididymal sperm binding protein 1)
- ENDOU (endonuclease, poly(U) specific)
- EPCIP (exosomal polycystin 1 interacting protein)
- EPS8L2 (EPS8 signaling adaptor L2)
- ERAL1 (Era like 12S mitochondrial rRNA chaperone 1)
- FEZ2 (fasciculation and elongation protein zeta 2)
- FGFR4 (fibroblast growth factor receptor 4)
- FRZB (frizzled related protein)
- GPR85 (G protein-coupled receptor 85)
- HAVCR1 (hepatitis A virus cellular receptor 1)
- HNRNPA3 (heterogeneous nuclear ribonucleoprotein A3)
- HUNK (hormonally up-regulated Neu-associated kinase)
- HUS1 (HUS1 checkpoint clamp component)
- ID3 (inhibitor of DNA binding 3)
- ID4 (inhibitor of DNA binding 4)
- IER3IP1 (immediate early response 3 interacting protein 1)
- ITCH (itchy E3 ubiquitin protein ligase)
- ITGB5 (integrin subunit beta 5)
- ITIH4 (inter-alpha-trypsin inhibitor heavy chain 4)
- JUN (Jun proto-oncogene, AP-1 transcription factor subunit)
- KCNA6 (potassium voltage-gated channel subfamily A member 6)
- KCND3 (potassium voltage-gated channel subfamily D member 3)
- KIR3DL1 (killer cell immunoglobulin like receptor, three Ig domains and long cytoplasmic tail 1)
- L1CAM (L1 cell adhesion molecule)
- L1TD1 (LINE1 type transposase domain containing 1)
- LETM1 (leucine zipper and EF-hand containing transmembrane protein 1)
- LGR4 (leucine rich repeat containing G protein-coupled receptor 4)
- LIMCH1 (LIM and calponin homology domains 1)
- LMO4 (LIM domain only 4)
- LOX (lysyl oxidase)
- LOXL2 (lysyl oxidase like 2)
- MIS18A (MIS18 kinetochore protein A)
- NEU2 (neuraminidase 2)
- NOX4 (NADPH oxidase 4)
- NR3C1 (nuclear receptor subfamily 3 group C member 1)
- NR3C2 (nuclear receptor subfamily 3 group C member 2)
- NRP1 (neuropilin 1)
- OAS2 (2'-5'-oligoadenylate synthetase 2)
- P2RY2 (purinergic receptor P2Y2)
- PDE4DIP (phosphodiesterase 4D interacting protein)
- PPFIBP2 (PPFIB scaffold protein 2)
- PPIA (peptidylprolyl isomerase A)
- PPP1R7 (protein phosphatase 1 regulatory subunit 7)
- PPP2R5D (protein phosphatase 2 regulatory subunit B'delta)
- PRKCI (protein kinase C iota)
- PRR14 (proline rich 14)
- PSMB5 (proteasome 20S subunit beta 5)
- PTPRO (protein tyrosine phosphatase receptor type O)
- QKI (QKI, KH domain containing RNA binding)
- RALBP1 (ralA binding protein 1)
- RPA2 (replication protein A2)
- SMARCC1 (SWI/SNF related BAF chromatin remodeling complex subunit C1)
- SPDL1 (spindle apparatus coiled-coil protein 1)
- TAF1D (TATA-box binding protein associated factor, RNA polymerase I subunit D)
- TF (transferrin)
- TGM2 (transglutaminase 2)
- THAP1 (THAP domain containing 1)
- TIMM44 (translocase of inner mitochondrial membrane 44)
- TOR1AIP1 (torsin 1A interacting protein 1)
- UBAP2L (ubiquitin associated protein 2 like)
- UBR5 (ubiquitin protein ligase E3 component n-recognin 5)
- WNT6 (Wnt family member 6)

Down-regulated or lower (111):
- ABHD2 (abhydrolase domain containing 2, acylglycerol lipase)
- ADAM20 (ADAM metallopeptidase domain 20)
- ADAP1 (ArfGAP with dual PH domains 1)
- ADCK2 (aarF domain containing kinase 2)
- ADRA1A (adrenoceptor alpha 1A)
- AICDA (activation induced cytidine deaminase)
- ALDH3B1 (aldehyde dehydrogenase 3 family member B1)
- AMPD3 (adenosine monophosphate deaminase 3)
- ANGPTL2 (angiopoietin like 2)
- ANKRD10 (ankyrin repeat domain 10)
- AP1M2 (adaptor related protein complex 1 subunit mu 2)
- AP3S2 (adaptor related protein complex 3 subunit sigma 2)
- APBB2 (amyloid beta precursor protein binding family B member 2)
- APOO (apolipoprotein O)
- ARHGAP25 (Rho GTPase activating protein 25)
- ARHGAP32 (Rho GTPase activating protein 32)
- ARID4B (AT-rich interaction domain 4B)
- ARL4C (ARF like GTPase 4C)
- ARPC2 (actin related protein 2/3 complex subunit 2)
- ASIC2 (acid sensing ion channel subunit 2)
- ASPN (asporin)
- ATXN7L1 (ataxin 7 like 1)
- AURKA (aurora kinase A)
- B4GALT1 (beta-1,4-galactosyltransferase 1)
- BAP1 (BRCA1 associated deubiquitinase 1)
- BCAT2 (branched chain amino acid transaminase 2)
- BCL7A (BAF chromatin remodeling complex subunit BCL7A)
- BNC2 (basonuclin zinc finger protein 2)
- BRD3 (bromodomain containing 3)
- BSPRY (B-box and SPRY domain containing)
- C1orf159 (chromosome 1 open reading frame 159)
- CA12 (carbonic anhydrase 12)
- CA5BP1 (carbonic anhydrase 5B pseudogene 1)
- CBR3 (carbonyl reductase 3)
- CCHCR1 (coiled-coil alpha-helical rod protein 1)
- CD6 (CD6 molecule)
- CD86 (CD86 molecule)
- CD8A (CD8 subunit alpha)
- CDKN2A (cyclin dependent kinase inhibitor 2A)
- CEP135 (centrosomal protein 135)
- CEP68 (centrosomal protein 68)
- CER1 (cerberus 1, DAN family BMP antagonist)
- CHI3L1 (chitinase 3 like 1)
- CHIC2 (cysteine rich hydrophobic domain 2)
- CHKB (choline kinase beta)
- CHMP6 (charged multivesicular body protein 6)
- COL8A1 (collagen type VIII alpha 1 chain)
- COL9A2 (collagen type IX alpha 2 chain)
- CORO1A (coronin 1A)
- COX5A (cytochrome c oxidase subunit 5A)
- CRB1 (crumbs cell polarity complex component 1)
- CREBL2 (cAMP responsive element binding protein like 2)
- DDIT4 (DNA damage inducible transcript 4)
- DDX19A (DEAD-box helicase 19A)
- DENR (density regulated re-initiation and release factor)
- DLGAP1 (DLG associated protein 1)
- DNAI2 (dynein axonemal intermediate chain 2)
- DPYD (dihydropyrimidine dehydrogenase)
- DSG2 (desmoglein 2)
- EGFR (epidermal growth factor receptor)
- EIF4A1 (eukaryotic translation initiation factor 4A1)
- EML3 (EMAP like 3)
- ENGASE (endo-beta-N-acetylglucosaminidase)
- ENTPD4 (ectonucleoside triphosphate diphosphohydrolase 4)
- ESRRA (estrogen related receptor alpha)
- EXOC7 (exocyst complex component 7)
- FBLN2 (fibulin 2)
- FBXO11 (F-box protein 11)
- FN1 (fibronectin 1)
- FOXJ3 (forkhead box J3)
- GABRA4 (gamma-aminobutyric acid type A receptor subunit alpha4)
- GAS2 (growth arrest specific 2)
- GGTLC2 (gamma-glutamyltransferase light chain 2)
- GHITM (growth hormone inducible transmembrane protein)
- GUSBP11 (GUSB pseudogene 11)
- HEBP1 (heme binding protein 1)
- HHEX (hematopoietically expressed homeobox)
- HLF (HLF transcription factor, PAR bZIP family member)
- HLTF (helicase like transcription factor)
- HSPH1 (heat shock protein family H (Hsp110) member 1)
- IGHM (immunoglobulin heavy constant mu)
- IL16 (interleukin 16)
- KLHL21 (kelch like family member 21)
- LHX1 (LIM homeobox 1)
- LIPA (lipase A, lysosomal acid type)
- LST1 (leukocyte specific transcript 1)
- MELK (maternal embryonic leucine zipper kinase)
- MNAT1 (MNAT1 component of CDK activating kinase)
- MOK (MOK protein kinase)
- MROH9 (maestro heat like repeat family member 9)
- NRG1 (neuregulin 1)
- PAPPA2 (pappalysin 2)
- PARP1 (poly(ADP-ribose) polymerase 1)
- PLPP1 (phospholipid phosphatase 1)
- PSIP1 (PC4 and SRSF1 interacting protein 1)
- PSMC6 (proteasome 26S subunit, ATPase 6)
- PUM2 (pumilio RNA binding family member 2)
- PVRIG (PVR related immunoglobulin domain containing)
- QTMAN (queuosine-tRNA mannosyltransferase)
- S100A13 (S100 calcium binding protein A13)
- SLC25A14 (solute carrier family 25 member 14)
- SLC75A1 (solute carrier family 75 member 1)
- SPAG7 (sperm associated antigen 7)
- TCERG1 (transcription elongation regulator 1)
- TMEM267 (transmembrane protein 267)
- TRPV6 (transient receptor potential cation channel subfamily V member 6)
- TWF2 (twinfilin actin binding protein 2)
- UBE2J1 (ubiquitin conjugating enzyme E2 J1)
- ZNF586 (zinc finger protein 586)
- ZNF862 (zinc finger protein 862)
- ZSWIM1 (zinc finger SWIM-type containing 1)
